Argonaute Binds Trna Cis GSE68813 1
Homo sapiens, Enrichr library RNAseq Automatic GEO Signatures Human

Study: GSE68813
Set type: genes differentially expressed between conditions of a GEO RNA-seq study

Up-regulated or higher (250):
GADD45GIP1, HSD17B7P2, PLA2G2C, CBR3, RP9, FAM27B, APOL1, SPDYE9, ETFB, ATP5F1E, FGF23, ZP3, FUOM, CCDC144BP, CTB-63M22.1, FKBP2, ANKRD18B, EMC9, RFXANK, SDSL, ST20, ALKBH7, PAM16, TSSC4, RP11-889L3.4,
TEN1, ARL6IP4, MRPL54, ANKDD1A, TMEM256, RDM1, RP11-163E9.1, DPM3, YBEY, BCL7C, C16orf89, OR2B6, ZNHIT1, HINT3, RP11-1305N21.3, RHOH, NDUFA13, RPS19, PATE4, RP11-195F19.5, PLCG2, RP9P, LRRC75A, RPS28, NDUFB1,
TMEM160, MSR1, MZT2B, CALY, ZNHIT2, NME3, SWI5, POU2AF1, SNRNP35, UQCC3, LENG9, EGFL7, TMEM265, RP11-44M6.3, RPL13AP2, CIDEB, CD72, CNPY1, RPLP2, LAMTOR2, SMIM2, RPL27A, SNTG1, RP11-38O23.4, RGPD5,
HEPACAM, RPL21, KCNK15, CTD-2287O16.1, ISG15, H1-4, GP1BB, CNFN, LAMTOR4, ARMCX7P, RP11-325O24.5, TENM1, APOC1, CLEC11A, FAHD2B, SHOX, RPL36, NUDT1, RP11-217O12.1, FIS1, RPLP0P2, MFSD2B, MROH7, HLA-V, PPIAL4G,
AP003419.11, SLX1B, FAAP20, TERB2, CAPN12, USE1, S100A13, RBP1, PPEF2, ZNF593, MTND1P23, SLIRP-OT1, SPDYE11, NDUFS6, H4C8, RPL3P4, COMMD6, PMFBP1, LDLRAD2, ATP5F1D, SYTL2, H2BC11, RGS20, PAXX, CLVS1,
PMVK, XRRA1, RPL35, FDX2, MMAB, NANOG, AC010970.2, RP4-800G7.2, PLLP, SINHCAFP3, RP11-420C9.1, TMEM219, DYNLT2B, NUDT14, PHPT1, TNFRSF14, RPS21, C19orf81, ACAP1, PSMG3, NAT14, IFI27L2, SYCE1L, RP4-583P15.14, CLDN14,
VIL1, APOA1, NDUFB11, EDF1, RPS12, H3C13, ITFG2, NDUFA3, ADRA1A, RAB43, FAHD2CP, AC005154.7, IGSF6, GCHFR, H1-2, NENF, NOX1, ZNF524, FSBP, RIPOR2, NKX6-2, GNAZ, PRADC1, AC004980.9, MPIG6B,
TOP3BP1, HBA1, ZNF354B, CHCHD10, MZT2A, MDP1, SYNPO2L, FOXH1, CTD-2062F14.2, RPL9P8, EIF4EBP3, PMS2CL, AC007325.4, DNAAF1, GPR173, ABCA13, AZU1, TMEM200B, CHMP4A, NDUFAF8, KIR3DX1, LAIR1, MUC21, TFPT, THAP3,
LGALS8, RPL13, SH2D2A, YIPF2, AAMDC, ANKS1B, SRR, PSG2, UBALD2, RAMP1, MCMDC2, NDUFA11, NRSN1, NR1I3, H2AC18, TMEM91, SPC24, UPK3BL1, FAM161B, AC092651.1, WDR74, TNNI3, P2RX7, NPFF, SELENOM,
GOLGA8EP, CD84, TREX1, LMOD3, POLR2J2, IGHVII-30-43, IL2RA, H2AJ, IGFLR1, GMPSP1, MESP1, ADGRG3, CEMP1, NUDT8, TRAPPC6A, DHRS4L2, DDX60L, C12orf57, UBE2SP1, IGFBP7, DNLZ, HINT2, ALG1L1P, SACK1A, BLOC1S1

Down-regulated or lower (250):
AC005363.9, AC007318.5, AC009336.19, AC068134.10, AC069282.6, AC083899.3, AC112497.1, AC145212.2, ACTN1, ACTN4, ADGRA2, ADGRL2, AGAP7P, AGO2, AIRIM, AL022067.1, ALAD, ALX3, ANKHD1-EIF4EBP3, ANLN, AP000275.65, AP000350.10, APAF1, ARFGEF2, ARPC4-TTLL3,
ATN1, ATP5MF-PTCD1, ATP7B, AXIN2, BCL2L2-PABPN1, BLOC1S5-TXNDC5, BMP4, BTAF1, BUB1B, C17orf100, CAP2, CARM1, CBL, CCDC85C, CDRT15, CEP85, CH507-9B2.4, CHRFAM7A, CITED2, CLINT1, CNNM4, COG6, COMMD3-BMI1, COPB1, CTD-2021K4.1,
CTD-2550O8.5, DACT1, DCK, DNAJC11, DNAJC14, DNASE1L1, DND1, DOCK1, DSE, DUXAP9, E2F5, EEF1A1P12, EEF1A1P5, EEF1A1P6, EIF1AXP1, EIF4A1P10, EIF4A1P4, ELF1, ELL3, ENO1P1, EPB41, EPB41L1, FABP5P7, FAT1, FBXO30,
FJX1, FMC1-LUC7L2, FOXM1, GAPDHS, GAS1, GJD3, GOLGA6L5P, GOLGA8CP, GPR50, GTF2IP4, HEATR1, HECTD1, HERC2P2, HERC2P9, HERC3, HMGB1P5, HMGN4, HNRNPA1P10, HNRNPUL2-BSCL2, HSD17B4, HSP90AB2P, HSPE1-MOB4, ICAM5, IGSF10, INCENP,
INSM1, IPPK, ISCA1P1, ISY1-RAB43, ITPR3, KBTBD4, KIF20A, KIFC2, KLF13, KLHL20, KLHL21, LA16C-60H5.7, LARS2, LDB1, LGR4, LLNLF-173C4.1, LLNLF-176F2.1, LPCAT3, LRIG3, LUZP6, MAP3K3, MARS2, MEX3B, MEX3D, MFAP3,
MLLT10, MRPS31P4, MTATP6P1, MTM1, MTND2P28, MTND4P12, MTSS2, MYC, NAP1L3, NBPF10, NBPF19, NBPF20, NBPF8, NCDN, NDUFV2P1, NFKB1, NID1, NID2, NME1-NME2, NOMO3, NPIPB11, NPIPB3, NR2C2, NRARP, OPN1SW,
PAQR3, PATL1, PGBD3, PI4KAP2, PIAS3, PIP5K1A, PKD1P5, PLA2G4A, PLAGL1, PLPP3, POM121, POU3F1, PRICKLE3, PRICKLE4, PRR5-ARHGAP8, PTGES3L-AARSD1, PTPRS, RAI1, RAMACL, RAVER1, RBL2, RBM12B, RGPD6, RIMS4, RP1-130H16.18,
RP1-27O5.3, RP11-108F13.2, RP11-109L13.1, RP11-1415C14.3, RP11-278C7.1, RP11-309L24.6, RP11-326A19.5, RP11-343C2.11, RP11-403F21.4, RP11-424C20.2, RP11-426L16.10, RP11-500M8.7, RP11-514P8.6, RP11-51F16.9, RP11-561B11.2, RP11-571M6.15, RP11-577H5.5, RP11-5A19.5, RP11-611O2.3, RP11-61N20.3, RP11-73M18.2, RP11-762I7.5, RP11-903H12.5, RP11-927P21.5, RP11-977G19.10,
RP4-669L17.8, RPL14P1, RPS10-NUDT3, RTEL1-TNFRSF6B, SACK1D, SBDSP1, SDAD1, SENP3-EIF4A1, SIRT1, SLC16A13, SLC6A6, SLC7A6OS, SLC9A3, SMC3, SMG1P5, SMG8, SMURF2, SNAI1, SNN, SNX9, SPCS2P4, SPEN, SPRED2, SPTLC1, STAG1,
TAF2, TAF4B, TARBP1, TGIF2-RAB5IF, TMEFF1, TMX2P1, TOP1, TPBG, TRAPPC8, TRMT11, TTF2, TUT4, UBXN4, ULBP3, UNKL, UQCRFS1P1, WDR19, WDR47, XXBAC-BPG32J3.22, ZBTB1, ZBTB12, ZBTB45P1, ZNF132, ZNF410, ZRANB1
